# Psilac Spectrometry Zfp91 Imid GSE94728 1

Organism: Homo sapiens
Source: Enrichr library RNAseq Automatic GEO Signatures Human
Set type: genes differentially expressed between conditions of a GEO RNA-seq study

Up-regulated or higher (250):
ABCA1, ABCA10, ABCA12, ABLIM1, AC004980.7, AC093642.5, AC111200.2, ACRV1, ADNP, AGAP7P, AKAP19, AKAP7, ALDH7A1, ALDOC, AMZ2P2, ANKMY1, ANKRD18A, ANKRD20A1, ANKRD20A19P, APOLD1, ARFRP1, ARID1B, ATP5F1EP2, ATP8A2P2, BCL2L14,
BCLAF1P2, BLTP1, BMP8A, BOC, BP-2171C21.6, BRAF, C18orf54, CA2, CA5A, CASP9, CCDC148, CCDC170, CCNYL1, CD22, CDH18, CELF6, CEP41, CES3, CHD9, CIBAR2, CLCN3P1, CMBL, CMTM4, COA1, CPT1A,
CRIP1, CTA-246H3.11, CYSRT1, DCAF10, DIAPH1, DIP2C-AS1, DRC8, DTX3L, DUXAP9, ELOVL6, ERMN, EXOG, FAM163A, FCAR, FCHSD2, FMN1, FN3K, FOXI3, FOXO1, FSBP, FTH1, GFOD3P, GHR, GLB1L3, GRAMD2A,
GRIK5, GRIN2B, GRIN2C, GSDMA, GSDME, GSTM3, H4C15, HECW1, HELZ2, HEPHL1, HIF1AN, HMCN1, HMGB1P24, HOOK1, HSPA8P15, HSPG2, HTR2B, HVCN1, HYAL1, IL1RAPL1, IL20RB, INGX, ISCA1P1, JADE2, JAM3,
KANK3, KBTBD12, KCNA7, KCNJ14, KIAA1958, KLF2P4, KLK6, KMT2D, KRABD5, KSR2, LAMB4, LCTL, LDLRAD1, LMBRD1, LMO3, LMTK3, LPAL2, LRRC34, LRRC37A, LYPD5, MAB21L2, MACROD2, MAGI1, MGAM, MRPS28,
MSRB2, MTARC1, NBPF14, NBPF20, NFYA, NIPBL, NKX3-1, NOSTRIN, NOTCH2NLA, NPTXR, NRIP1, NUTM1, NUTM2E, NXPE3, OR51I2, OR51Q1, P2RY12, PBRM1, PCBP3, PCDHGA5, PDE1A, PDP2, PGAP1, PGBD5, PHKA2,
PHKB, PIK3CB, PKNOX2, PLBD2, PLXND1, POC1B-GALNT4, PRAM1, PRDM5, PREP, PRKAR1B, PRKD2, PRR4, PRXL2A, PTP4A1, PTPN12, RAB27A, RAB42, RARRES1, RASL11B, RBKS, RFX7, RNASE10, RNF213, RNF26, RNF43,
RP1-308E4.1, RP11-1023L17.1, RP11-162G10.1, RP11-288H12.3, RP11-467J12.4, RP11-574F21.3, RP11-631M6.2, RP11-726G1.1, RPE65, RRAGC, RUMY4, RUNX2, SACK1H, SBSPON, SEC63, SERINC2, SERINC5, SH3TC2, SLC38A4, SLC7A7, SLCO2B1, SMG1, SNX15, SPATA31A7, SRCAP,
SRGAP1, STPG4, STX16, SUSD2, SWI5, SYNE2, SYNRG, TATDN2P2, TDRD6, TEX35, TIAM1, TINAGL1, TJP3, TLK1, TLL2, TMEM135, TMEM178B, TMEM253, TNFSF10, TNIP3, TPCN1, TPRG1L, TRABD2A, TTBK2, U2AF1L4,
UBE2Q2P2, UNC119B, UPB1, USP14, UTP4, UTRN, UVSSA, VCAN, VPS13B, VSTM5, YY2, ZBTB20, ZBTB34, ZC3H7A, ZFC3H1, ZFHX4, ZFPM2, ZHX1, ZHX1-C8orf76, ZKSCAN1, ZNF175, ZNF20, ZNF692, ZNF773, ZNF827

Down-regulated or lower (250):
ABCG2, ABHD5, ABHD6, AC009245.3, AC009950.1, ADAM9, ADGRF1, AHRR, AKIP1, AL031664.1, AL358113.1, ALDH1A3, AMMECR1, AP3S1, AREG, ARL2BP, ARPIN, ATG12, ATP6V1H, ATPSCKMT, BCL2L2-PABPN1, BIRC3, BTBD10, C11orf24, C19orf12,
C1orf116, C4A, C6orf120, CASP7, CCND3, CCT6A2P, CD83, CDSN, CEBPD, CFAP20, CHST2, CLDND1, CLUL1, COL13A1, COPS7A, CPOX, CRLF2, CRYBG2, CRYZL1, CTD-2033A16.2, CTD-3035D6.1, CTDSP1, CXCL16, CYRIA, DHRS3,
DKK1, DLX4, DTX2, DUSP1, DUSP7, DYNLT2B, EDARADD, EEF1A1P10, EEF1A1P24, EFHD2, EIF1AD, EIF1AXP1, EIF4A1P2, ELK1, EPHB2, ERICH2, ERRFI1, ETS1, ETS2, FABP5P3, FAIM, FGFBP1, FJX1, FOS, FOSB,
GALNT3, GALNT4, GAPDHP1, GEMIN6, GFPT2, GOT2P2, GTF2H2B, GTPBP6, HADHB, HMGCS1, HNRNPA1P45, HNRNPA3P6, HOXC4, HSP90AB6P, HSPA8P7, ID2, ID3, IER2, IER3, IFNGR2, IMP3, ISCA1, JUN, JUNB, KATNA1,
KIFAP3, KIFC3, KLF10, KLF5, KRT23, LAMTOR3, LGR6, LIMA1, LMO4, LRRC23, LRRC8C, LSM12, MAFF, MAPRE2, MB21D2, MICOS13, MKNK2, MORF4L2, MTNAP1, MZT1, NAP1L1P3, NCBP2AS2, NDUFC1, NEDD1, NEDD4L,
NEDD8-MDP1, NFIX, NIPSNAP2, NMB, NPIPA8, NPM1P12, NPM1P25, NUF2, OAF, OR2A20P, OVOL1, PAPOLG, PARD6B, PCDHAC2, PCMTD2, PDCL3P5, PEDS1-UBE2V1, PHF2, PLA2G4A, PLCB2, PLEKHJ1, PODXL2, PPP1R14C, PPP3CC, PRAME,
PRDM10, PRH1-PRR4, PRKAG1, PRMT2IP, PSD2, PSMA1, PSMC1P1, PSMD3, PSTPIP2, PTPRH, PTRH1, PWWP3B, PXN, RANP1, RARA, RBX1, RGPD6, RHOB, RNASEH2B, RNASET2, RNF128, RNF130, RNF145, RP1-309K20.6, RP11-165H4.2,
RP11-16F15.2, RP11-177B4.1, RP11-302B13.5, RP11-313P13.4, RP11-468E2.2, RP11-545J16.1, RP11-781E19.1, RP11-96C23.11, RP4-612B15.2, RP5-1028K7.3, RPL12P2, RPL12P8, RPL13P12, RPL21P120, RPL21P131, RPL23AP21, RPL3P4, RPL5P1, RPL7P1, RPL7P9, RPS10P3, RPS2P55, RPS3AP12, RPSAP11, RPSAP55,
RTN4RL2, SECTM1, SINHCAFP1, SKP1P1, SLC25A20, SMAD9, SMG1P4, SMIM26, SMIM3, SOX8, SPATA31C1, STIM2, STX10, SUCLG1, SUMO2P1, TDG, TECPR1, TEFM, TFAP4, TIPARP, TK2, TLCD5, TMEM134, TMEM185B, TMEM60,
TNFRSF21, TOR1B, TP53RK, TRIM23, TRIM8, TRMT61B, TUBGCP5, UBA3, UBL7, UCHL3, UFSP2, VDR, WASF1, XXBAC-BPG246D15.9, YIPF6, ZBED2, ZBTB12, ZFP36, ZNF174, ZNF18, ZNF25, ZNF574, ZNF625-ZNF20, ZNF76, ZSCAN12

Study: GSE94728
